Organism: Homo sapiens
Source: Enrichr library LINCS L1000 Chem Pert
Set type: genes differentially expressed after treatment with a drug or compound
Resource: https://clue.io/

Up-regulated or higher (60):
- RASGRF1 (Ras protein specific guanine nucleotide releasing factor 1)
- EIF2B3 (eukaryotic translation initiation factor 2B subunit gamma)
- LINC01565 (long independently transcribed non-coding RNA 1565)
- ATXN2L (ataxin 2 like)
- ANGEL2 (angel homolog 2)
- CLDN15 (claudin 15)
- VAPB (VAMP associated protein B and C)
- GATA4 (GATA binding protein 4)
- APOOL (apolipoprotein O like)
- APBA1 (amyloid beta precursor protein binding family A member 1)
- CLCA2 (chloride channel accessory 2)
- BMP10 (bone morphogenetic protein 10)
- ASB6 (ankyrin repeat and SOCS box containing 6)
- CALU (calumenin)
- ENDOU (endonuclease, poly(U) specific)
- SKIC2 (SKI2 subunit of superkiller complex)
- FPGS (folylpolyglutamate synthase)
- SLC27A3 (solute carrier family 27 member 3)
- ADAM23 (ADAM metallopeptidase domain 23)
- CCND2 (cyclin D2)
- CD53 (CD53 molecule)
- APOE (apolipoprotein E)
- ARIH1 (ariadne RBR E3 ubiquitin protein ligase 1)
- RAB3GAP2 (RAB3 GTPase activating non-catalytic protein subunit 2)
- ADAMTS7 (ADAM metallopeptidase with thrombospondin type 1 motif 7)
- C1orf35 (chromosome 1 open reading frame 35)
- HDAC6 (histone deacetylase 6)
- ALX3 (ALX homeobox 3)
- P4HA2 (prolyl 4-hydroxylase subunit alpha 2)
- UTP14A (UTP14A small subunit processome component)
- STMN1 (stathmin 1)
- SLC14A2 (solute carrier family 14 member 2)
- GTF2E2 (general transcription factor IIE subunit 2)
- SLC5A6 (solute carrier family 5 member 6)
- EEA1 (early endosome antigen 1)
- CA4 (carbonic anhydrase 4)
- XPO7 (exportin 7)
- SMC1A (structural maintenance of chromosomes 1A)
- ABAT (4-aminobutyrate aminotransferase)
- LAP3 (leucine aminopeptidase 3)
- DYRK2 (dual specificity tyrosine phosphorylation regulated kinase 2)
- CARMIL1 (capping protein regulator and myosin 1 linker 1)
- NPAS2 (neuronal PAS domain protein 2)
- HTR5A (5-hydroxytryptamine receptor 5A)
- AASS (aminoadipate-semialdehyde synthase)
- MEAK7 (MTOR associated protein MEAK7)
- ASPN (asporin)
- ZWILCH (zwilch kinetochore protein)
- ADAM22 (ADAM metallopeptidase domain 22)
- CYP51A1 (cytochrome P450 family 51 subfamily A member 1)
- LAMB4 (laminin subunit beta 4)
- RAB11B (RAB11B, member RAS oncogene family)
- TAF6 (TATA-box binding protein associated factor 6)
- CD55 (CD55 molecule (Cromer blood group))
- BLMH (bleomycin hydrolase)
- CCL25 (C-C motif chemokine ligand 25)
- FBXL8 (F-box and leucine rich repeat protein 8)
- DMAC2 (distal membrane arm assembly component 2)
- ABCA1 (ATP binding cassette subfamily A member 1)
- CAPG (capping actin protein, gelsolin like)

Down-regulated or lower (63):
- TRAPPC13 (trafficking protein particle complex subunit 13)
- PRDX6 (peroxiredoxin 6)
- ARL4C (ARF like GTPase 4C)
- JPT2 (Jupiter microtubule associated homolog 2)
- DCAF11 (DDB1 and CUL4 associated factor 11)
- ITPK1 (inositol-tetrakisphosphate 1-kinase)
- NRP1 (neuropilin 1)
- GATA1 (GATA binding protein 1)
- DNAH9 (dynein axonemal heavy chain 9)
- BMP3 (bone morphogenetic protein 3)
- DTNA (dystrobrevin alpha)
- NALF2 (NALCN channel auxiliary factor 2)
- API5 (apoptosis inhibitor 5)
- EYA2 (EYA transcriptional coactivator and phosphatase 2)
- DDX4 (DEAD-box helicase 4)
- NUP62 (nucleoporin 62)
- METRN (meteorin, glial cell differentiation regulator)
- AKAP13 (A-kinase anchoring protein 13)
- SLC26A1 (solute carrier family 26 member 1)
- ELF5 (E74 like ETS transcription factor 5)
- SNAPC3 (small nuclear RNA activating complex polypeptide 3)
- PKIG (cAMP-dependent protein kinase inhibitor gamma)
- SMYD3 (SET and MYND domain containing 3)
- RPN1 (ribophorin I)
- ACTL7A (actin like 7A)
- HROB (homologous recombination factor with OB-fold)
- NR2E3 (nuclear receptor subfamily 2 group E member 3)
- COLGALT2 (collagen beta(1-O)galactosyltransferase 2)
- AP3S2 (adaptor related protein complex 3 subunit sigma 2)
- ARHGAP12 (Rho GTPase activating protein 12)
- CAD (carbamoyl-phosphate synthetase 2, aspartate transcarbamylase, and dihydroorotase)
- FEV (FEV transcription factor, ETS family member)
- ZNF132 (zinc finger protein 132)
- APEH (acylaminoacyl-peptide hydrolase)
- ATP6V1D (ATPase H+ transporting V1 subunit D)
- AAGAB (alpha and gamma adaptin binding protein)
- DAXX (death domain associated protein)
- KRT31 (keratin 31)
- GTPBP4 (GTP binding protein 4)
- TIMM17A (translocase of inner mitochondrial membrane 17A)
- LAMB4 (laminin subunit beta 4)
- TMT1A (thiol methyltransferase 1A)
- SLC22A1 (solute carrier family 22 member 1)
- RNPS1 (RNA binding protein with serine rich domain 1)
- SIKE1 (suppressor of IKBKE 1)
- IPO7 (importin 7)
- ARIH2 (ariadne RBR E3 ubiquitin protein ligase 2)
- TBPL1 (TATA-box binding protein like 1)
- PCLAF (PCNA clamp associated factor)
- KAT8 (lysine acetyltransferase 8)
- SSTR3 (somatostatin receptor 3)
- PPP1R14B (protein phosphatase 1 regulatory inhibitor subunit 14B)
- OPRM1 (opioid receptor mu 1)
- GNPDA1 (glucosamine-6-phosphate deaminase 1)
- GATA3 (GATA binding protein 3)
- ID4 (inhibitor of DNA binding 4)
- PRLH (prolactin releasing hormone)
- DBI (diazepam binding inhibitor, acyl-CoA binding protein)
- ADCY9 (adenylate cyclase 9)
- OR10J1 (olfactory receptor family 10 subfamily J member 1)
- DYNC1LI2 (dynein cytoplasmic 1 light intermediate chain 2)
- MYL9 (myosin light chain 9)
- GM2A (ganglioside GM2 activator)

Gene list: CPC008 HEPG2 6H-ncgc00165188-01-10.0
